SPPL2A
Homo sapiens, Harmonizome dataset CM4AI KOLF21J CRISPRi Gene Perturbation Atlas

signal peptide peptidase like 2A. This gene encodes a member of the GXGD family of aspartic proteases, which are transmembrane proteins with two conserved catalytic motifs localized within the membrane-spanning regions, as well as a member of the signal peptide peptidase-like protease (SPPL) family. This protein is expressed in all major adult human tissues and localizes to late endosomal compartments and lysosomal membranes. A pseudogene of this gene also lies on chromosome 15. [provided by RefSeq, Feb 2012] (NCBI Entrez Gene Database, 84888)

Set type: gene perturbation
Association: gene-gene perturbation associations by differential expression of gene A following perturbation of gene B
Measurement: gene expression by RNA-seq

Increased expression (239):
SPINK2, SLC2A7, KIFC2, MYZAP, ZEB2, C2orf80, EQTN, GRM6, RHOJ, INHA, CSAG3, SLC6A3, MS4A1, SYCP1, PHF6, TRPV6, AGBL4, GOLGA6L4, CCR10, UBAP2, SERPINB8, P2RX7, SLC16A8, TM4SF20, ZNF74,
CLIP4, OR4D1, NOS2, DENND6A, ATP13A4, OR2A7, IZUMO4, SLC5A7, ERAS, P2RY2, NCBP2L, FER1L6, CFHR3, C9, TMEM14A, LRRD1, IMMP1L, NVL, JAG1, SCG2, LIPH, TMEM151A, MRPL52, SBNO2, TMEM191C,
KCNJ1, MBD3L3, PAX6, MFAP4, GPR26, LMAN2L, EPPIN, MGAM2, FBXL6, SERPINA11, SLC46A2, KCNJ2, LRRTM1, GNLY, NRGN, PRMT6, CRB1, CD163, MYOM3, IL36B, SPMAP1, CCER2, ALX4, ADGRG3, STMN2,
FIMP1, MUSTN1, OR1C1, TMEM40, TMEM196, DOK7, DOK2, CLDN16, PRELID3B, CHLSN, SPEGNB, OR52P1, FYB2, MAJIN, H2AC1, CBY2, TAFA3, ATOSB, TMEM275, MARCHF6, OR52E5, SPATA25, MLANA, GDF10, TACSTD2,
DNASE2B, CXCL14, ANKIB1, AKR1D1, GAPVD1, OR1F1, TMEM95, CAPN15, ACOT7, MYH15, CCR9, SDR16C5, SYT11, MS4A5, GDF6, FGFBP1, OR2D3, SAMD11, ADIG, C7orf57, RGS22, GLIPR1L2, TBP, CYP4F12, GBA3,
GOLGA6A, GOLGA6B, SLC11A1, PAGE4, CBX7, TMEFF2, DRD3, PPP1R14D, ANKS4B, FBXO40, SLC31A2, WFDC6, KRT222, CTAGE9, NGF, FOXP2, RSAD2, ZNF7, OR56A1, OR56A4, EDN1, OPRK1, DHRS4L2, BTNL9, CXCR4,
C20orf144, C8B, HLA-DOB, CFAP126, GFY, TYR, TSPAN16, HLA-G, SERPINB5, SORBS3, SLC17A1, BTG4, DAG1, RAD9B, RGS8, PLCD4, DAW1, FGR, ITGB7, TPPP2, PDE7A, DOCK9, B4GALNT1, CDH17, CRHBP,
PRSS33, AFF3, ADGRD1, MR1, TSC22D2, GALR2, OIT3, ITIH2, SLC10A4, NDUFB3, DEAF1, AMELX, GPT, AMIGO3, R3HDML, ISLR2, LGALS2, ATOH1, LRRC66, GUCY2F, DEFB124, KCNV1, TTLL2, APOBR, DLX4,
PLK5, KYNU, DRG1, GMNC, TMEM121, WNK4, SGK2, GUCD1, MSLN, ESAM, MAPK8IP2, LST1, CARD9, SUN3, OR13A1, MANBAL, TMEM156, TMPRSS13, CHRDL2, COX14, KCTD4, SHBG, TGM1, TTC36, IFNE,
ADRA1A, ZNF451, PCOLCE, JMJD8, PDGFRB, RTN4, ZNF234, OGFR, MED23, TANC1, DENND10, IK, RBM5, NANOG

Decreased expression (107):
CYP46A1, USP21, STAC2, XAB2, C5orf63, ZCWPW1, MYL11, MROH9, PPP1R9B, TSACC, SLC14A2, ARHGEF25, H4C1, SOX9, COL4A5, LRP10, SMARCA1, FRMD5, RPS14, NPPC, NQO1, MED11, OR2AG2, GFOD2, CCNB3,
DDT, HYAL3, RAB1A, AGMAT, MRPL2, HSP90AB1, CYP3A7, GPX2, DEFB131B, PRPSAP1, HAO2, GIPC1, IQCN, H3C4, H2AC20, CIMAP2, PKD2L1, PLCZ1, GGACT, ARHGEF38, C1QL1, SCN7A, MRPL33, CEP135, SLC35A3,
NTHL1, TMPRSS5, COXFA4, RAB23, IGSF9B, MRPL49, SKAP2, DES, SEZ6L, PPCS, CAV3, TNFRSF10C, EPN3, PMM2, BCL6B, FAM163A, VGF, ZNF652, COL27A1, NCR1, NPY1R, NIF3L1, CALHM2, RPL6, REEP4,
MYCN, KDM5B, TMC4, SPPL2A, SLC44A4, NR4A3, GCC1, TSHR, MED6, HSP90B1, C17orf100, SMIM3, DNAH8, GPR171, VWC2L, KIF12, RIF1, TYMS, HECTD3, TMEM216, LPCAT4, ADAM21, SEMA7A, NLRP2, ADPRH,
UQCC5, BBS1, MTHFR, NHERF2, CCDC171, PCDHB3, TCERG1
